# Smarcad1 Coordinates Immunity-Linked Cocr GSE127527 1

Organism: Mus musculus
Source: Enrichr library RNAseq Automatic GEO Signatures Mouse
Set type: genes differentially expressed between conditions of a GEO RNA-seq study

Up-regulated or higher (249):
Gm44223, Smarca2, Psg16, Slc16a9, Lrig2, Zan, Phkg1, Sema6a, Muc16, Hykk, Sema3c, Resf1, Scarf1, Atp8a1, Reg4, Smad7, Tmem260, Zfp111, Gpr35, Gsta3, Aadac, Hmga1, Mlxipl, Marf1, Nxf7,
Rpusd4, Zfp110, Naip3, Elovl7, 9030619P08Rik, H2-T23, Eif4ebp3, Abcg2, Jmjd1c, Naip6, Acvr2a, Tlr1, Skil, Paqr8, 2610524H06Rik, Vwa8, Ugt1a6a, Bglap3, Atxn7, Ahcyl2, Phc3, Abcc3, Ak4, Ctdspl, Rgs11,
Lrp1, Btnl1, Mt1, Pla2g3, Erdr1x, Syn2, mt-Atp8, Slc26a3, Slc24a3, Slc35e3, Eci3, Dcxr, Zbtb10, Elfn2, Lipg, Aplp1, Slc25a20, Dipk1a, Slc26a2, Tmprss7, Papss2, Gvin-ps5, Azgp1, Ino80d, Krit1,
Eea1, Plce1, Arhgap26, Slc37a2, Btbd3, Ttc39b, Pnpla1, Heph, Phyh, Slc16a1, Scgb2b17, Ttpa, Arap2, Pnrc1, Gsdmcl2, Rhbdl2, Plin2, Gm2a, Rhot2, Maoa, Dgkh, Prss32, Tmt1a, Matn2, Pnp2,
Parp6, Prdx6, 6820431F20Rik, Helz2, Cobll1, Nae1, Trim31, Gsdmc4, Plxna2, Sema4b, Trp53inp1, Rdh16, Mgat4c, Bambi, Atp12a, Itsn2, H2-T3, Ahnak, Tep1, Akap9, Zfp809, Slc5a3, Mfge8, Efnb2, Ddc,
Prr15, Eml5, Mpp1, Atp11a, BC025446, Trpm6, Magi3, Mep1a, Myo7b, Qng1, Slc20a1, Rnf152, Tlr4, Cpt1a, Selenbp1, Apob, Tcim, Cyp4f14, Lipa, Cep162, mt-Nd6, Clec2h, Kctd5, Gm28040, Nfkbiz,
Gm45038, Gm8325, Rac3, Chd6, Foxred1, Ablim1, Tgm3, Neurl1b, Scgb2b15, Wwp1, Dop1b, B3gnt2, Mertk, Coro2a, Abcb6, Srd5a2, Trim16, Arhgap18, Aldh2, Cyp3a44, Mctp1, Mal, H2-Q2, GM42641, Fgd4,
Lpcat1, Ces2e, Cyp4f40, Stradb, Phldb1, Hagh, Pdgfd, Raph1, C1qa, Cd34, Pkd1, Map4, Dlk1, Decr2, S100pbp, L1cam, Mbd1, Gal3st2c, Gsdmc2, Hmcn1, Tmem236, Amdhd2, Tmem245, Camsap2, Nox1,
Khdc1a, Proser3, Sh3rf2, Polm, Zfp618, Ccl28, Slco2b1, Spag17, Ildr1, Eral1, Sult1b1, Sowahc, GM10025, Slfn2, Selenoi, Ggh, Igha, Lmbrd1, Fnip2, Arl8a, Btbd8, Asxl1, Fa2h, Slc23a2, AC152063.15,
Tmem14a, Nopchap1, Ubn2, Paqr4, Hsd17b2, Bicdl2, Cdh17, Utp20, Hpgd, Ca2, Slc29a3, Entpd5, Slc40a1, Zfp467, Sstr1, Abcc6, Fgfbp1, Gm43498, Anpep, Acer1, Far2, Slc4a7, Ttc38, Fahd1

Down-regulated or lower (250):
Syt7 Sh3bp4 Rdh11 Nherf2 Ctso Rasl10a Ccl5 Igsf23 Rbpj-ps3 Sema7a Spdef Pcsk1 Gimap4 Pdzrn3 Tpsg1 Runx3 Impdh1 Exoc6 Macroh2a1 Lipt2 Plaur Lgmn Homer2 H2-T13 Tmem181b-ps
Zfand2a Mb21d2 Shf Chgb Glo1 Cbs Lpcat4 Pcdh17 Bace2 Vim Cldn2 Uck2 Lrrc59 Rab11b-ps2 Srgn Fkbp11 Fyb1 Aldoc Tgfbr2 Glo1-ps Cbx6 1700066M21Rik Ckb Tmem64 Tiam1
Ldhb Dynlt1b St3gal6 Homer3 Tinagl1 Ermard Rrp9 Gm20518 Nudt22 Chn2 Vps37b Golm2 Prxl2a Gm6311 Ackr3 Tph1 Lysmd4 Bcas1 Ptpro Ift22 Laptm5 Emb Msi1 Tesc Tpst2
C3 Csrp1 Gsta4 Hbb-bs H2-T7 B4galt4 Cdca7 Tubb2b Dixdc1 Guk1 Mt3 Sms Lrrc8c Chpf Hba-a1 Dbr1 Limch1 Ca11 Slc7a5 Sobp Tuba1a Ckap4 Ffar4 Zap70 Trex1
Osr2 Galnt6 Pik3cd Sema3f Ptp4a3 Sptbn4 Rbm22 Cog2 Tacc1 Plet1 H6pd Pea15a Gzmb Abca3 Gm2223 St18 Phgdh Kcnh6 Arfip2 Cep131 Armh4 Tspan9 Sytl4 Tmem42 Sycn
Nnt Kcnn4 Syngr1 Cd24a Kctd12 Carmil3 Dph3 Tmem181a Msn Gm2026 Prex1 Agap2 Zfp503 Slc25a15 Lpo Gcg Wwox Tmed2b Fut4 Prss41 Myrip Tox3 Ugt1a1 Irgc Scd1
Nedd9 Etv5 Smarcad1 Snx18 Ogdhl Rps4l Cdr2 Dap Mthfd2 Rps2-ps10 Cd22 Cd96 Tmem86a Lars2 Slc43a2 Fbxo21 Pcdhga9 Abcc8 Agr2 Ptprt Pex5l Atp6v0c-ps2 1810055G02Rik Hmga1b Cmah
Ttl Psat1 Rnf39 Gm379 Msrb1 Zfpm1 Plcg2 Ptprc Tnfrsf19 Anxa5 Maged1 C2cd4b Gcnt4 Grm4 Klhdc8a Itpripl1 2810025M15Rik Trbc2 Hapln4 Asb2 Foxa3 Tspan5 Tapbpl Dynlt1f Ccl9
Pipox Scyl1 Pim3 Tlr2 Chga C1qtnf6 Gm13408 Plcd3 Rasa3 Trim35 Lemd2 Gimap3 Qtrt2 Stox2 Srm Gfi1 Txndc5 Sec13 Vsir Rap1gap Moap1 Irf2bp1 Gimap7 Pmepa1 Kti12
Ier3 Ptpn6 Nccrp1 Mvb12b Hba-a2 Ca8 Mageh1 Slc28a2 Dennd5a Plaat3 Rab15 Fhdc1 Ctsw Fhl2 Sh3bgrl3 Trip6 Thy1 Rnps1-ps Dclk1 Aqp1 Iyd Cnn2 Gmppb H2-Q7 Fut1

Study: GSE127527
